# CPC006 THP1 6H-emetine dihydrochloride hydrate (74)-0.63

Organism: Homo sapiens
Source: Enrichr library LINCS L1000 Chem Pert
Set type: genes differentially expressed after treatment with a drug or compound
Resource: https://clue.io/

Up-regulated or higher (128):
- FMO3 (flavin containing dimethylaniline monoxygenase 3)
- EDEM3 (ER degradation enhancing alpha-mannosidase like protein 3)
- KIF18B (kinesin family member 18B)
- KAT8 (lysine acetyltransferase 8)
- CACNG5 (calcium voltage-gated channel auxiliary subunit gamma 5)
- AVIL (advillin)
- SORBS3 (sorbin and SH3 domain containing 3)
- ALDH1L1 (aldehyde dehydrogenase 1 family member L1)
- FOXC2 (forkhead box C2)
- EI24 (EI24 autophagy associated transmembrane protein)
- RAB3GAP2 (RAB3 GTPase activating non-catalytic protein subunit 2)
- INKA2 (inka box actin regulator 2)
- APMAP (adipocyte plasma membrane associated protein)
- CAPRIN1 (cell cycle associated protein 1)
- MAP7D1 (MAP7 domain containing 1)
- COPZ2 (coat protein complex I subunit zeta 2)
- TBC1D1 (TBC1 domain family member 1)
- RAD50 (RAD50 double strand break repair protein)
- C1orf35 (chromosome 1 open reading frame 35)
- DKK3 (dickkopf Wnt signaling pathway inhibitor 3)
- XPNPEP2 (X-prolyl aminopeptidase 2)
- DYSF (dysferlin)
- C1QA (complement C1q A chain)
- ATP6V0C (ATPase H+ transporting V0 subunit c)
- ITGB5 (integrin subunit beta 5)
- ACOX1 (acyl-CoA oxidase 1)
- HLA-DRA (major histocompatibility complex, class II, DR alpha)
- FANCL (FA complementation group L)
- HOMER2 (homer scaffold protein 2)
- DMWD (DM1 locus, WD repeat containing)
- TMEM230 (transmembrane protein 230)
- CDK13 (cyclin dependent kinase 13)
- POLB (DNA polymerase beta)
- CTNNAL1 (catenin alpha like 1)
- TAF4 (TATA-box binding protein associated factor 4)
- TRPM3 (transient receptor potential cation channel subfamily M member 3)
- KXD1 (KxDL motif containing 1)
- ITGA4 (integrin subunit alpha 4)
- ELF5 (E74 like ETS transcription factor 5)
- CRB1 (crumbs cell polarity complex component 1)
- CD8B (CD8 subunit beta)
- BCL7C (BAF chromatin remodeling complex subunit BCL7C)
- GAA (alpha glucosidase)
- NUS1P3 (NUS1 pseudogene 3)
- RECK (reversion inducing cysteine rich protein with kazal motifs)
- AKIRIN2-AS1
- P4HA2 (prolyl 4-hydroxylase subunit alpha 2)
- HNRNPH3 (heterogeneous nuclear ribonucleoprotein H3)
- ANGPTL2 (angiopoietin like 2)
- FAM149B1 (family with sequence similarity 149 member B1)
- ADCYAP1 (adenylate cyclase activating polypeptide 1)
- PGAM1 (phosphoglycerate mutase 1)
- CCND2 (cyclin D2)
- ATF1 (activating transcription factor 1)
- MYCBP (MYC binding protein)
- ZNF813 (zinc finger protein 813)
- CXCR5 (C-X-C motif chemokine receptor 5)
- CFH (complement factor H)
- DCTD (dCMP deaminase)
- CACNG4 (calcium voltage-gated channel auxiliary subunit gamma 4)
- ATXN2L (ataxin 2 like)
- TMEM50A (transmembrane protein 50A)
- ERAP1 (endoplasmic reticulum aminopeptidase 1)
- FGFR2 (fibroblast growth factor receptor 2)
- C1QB (complement C1q B chain)
- HMX1 (H6 family homeobox 1)
- BABAM2 (BRISC and BRCA1 A complex member 2)
- DDX28 (DEAD-box helicase 28)
- PTPRC (protein tyrosine phosphatase receptor type C)
- HSPG2 (heparan sulfate proteoglycan 2)
- FBXW10B (F-box and WD repeat domain containing 10B)
- BMP10 (bone morphogenetic protein 10)
- GINS2 (GINS complex subunit 2)
- CGGBP1 (CGG triplet repeat binding protein 1)
- ARHGAP12 (Rho GTPase activating protein 12)
- DUT (deoxyuridine triphosphatase)
- EPOR (erythropoietin receptor)
- TAF1A (TATA-box binding protein associated factor, RNA polymerase I subunit A)
- CDC14B (cell division cycle 14B)
- CA4 (carbonic anhydrase 4)
- HRC (histidine rich calcium binding protein)
- HLA-DRB4 (major histocompatibility complex, class II, DR beta 4)
- FAM153A (family with sequence similarity 153 member A)
- ANO3 (anoctamin 3)
- BAHCC1 (BAH domain and coiled-coil containing 1)
- B4GALNT1 (beta-1,4-N-acetyl-galactosaminyltransferase 1)
- HDAC6 (histone deacetylase 6)
- ITGA2B (integrin subunit alpha 2b)
- BAP1 (BRCA1 associated deubiquitinase 1)
- CNTNAP2 (contactin associated protein 2)
- KLC2 (kinesin light chain 2)
- ZNF816 (zinc finger protein 816)
- AMDHD2 (amidohydrolase domain containing 2)
- CUL4B (cullin 4B)
- H2BC4 (H2B clustered histone 4)
- NTRK2 (neurotrophic receptor tyrosine kinase 2)
- AAK1 (AP2 associated kinase 1)
- DNTTIP2 (deoxynucleotidyltransferase terminal interacting protein 2)
- CD58 (CD58 molecule)
- AASS (aminoadipate-semialdehyde synthase)
- ITM2B (integral membrane protein 2B)
- EPB41L2 (erythrocyte membrane protein band 4.1 like 2)
- HUNK (hormonally up-regulated Neu-associated kinase)
- PHKA2 (phosphorylase kinase regulatory subunit alpha 2)
- ANKRA2 (ankyrin repeat family A member 2)
- APBA1 (amyloid beta precursor protein binding family A member 1)
- ARIH1 (ariadne RBR E3 ubiquitin protein ligase 1)
- RFC2 (replication factor C subunit 2)
- ACTL8 (actin like 8)
- DYRK2 (dual specificity tyrosine phosphorylation regulated kinase 2)
- ENPP1 (ectonucleotide pyrophosphatase/phosphodiesterase 1)
- CD4 (CD4 molecule)
- CCDC6 (coiled-coil domain containing 6)
- ODR4 (odr-4 GPCR localization factor homolog)
- PDS5A (PDS5 cohesin associated factor A)
- NPHS1 (NPHS1 adhesion molecule, nephrin)
- SZRD1 (SUZ RNA binding domain containing 1)
- HUS1 (HUS1 checkpoint clamp component)
- PLEKHH3 (pleckstrin homology, MyTH4 and FERM domain containing H3)
- CEP104 (centrosomal protein 104)
- C1orf116 (chromosome 1 open reading frame 116)
- SYTL2 (synaptotagmin like 2)
- ATP2B1 (ATPase plasma membrane Ca2+ transporting 1)
- NPHS2 (NPHS2 stomatin family member, podocin)
- DPYSL3 (dihydropyrimidinase like 3)
- KCND3 (potassium voltage-gated channel subfamily D member 3)
- AKR1A1 (aldo-keto reductase family 1 member A1)
- PHAF1 (phagophore assembly factor 1)

Down-regulated or lower (80):
DAPK1, CTNNA1, CDV3, ADRB3, IGFBP3, DKC1, DNAJC9, FLAD1, GNAI2, DLK2, GPATCH8, ADGRE5, CASP6, IARS1, AKT3, PDLIM1, CASQ2, ZNF132, CORIN, ABHD5, FPGS, CDC45, STXBP2, EFCAB14, VCAN,
GBX1, GNB1L, BMAL1, NR4A3, CENPC, ELOVL6, TENT4A, TCAF1, PIK3R3, BDH1, ARL6IP4, CRISP3, CNOT6, CPA4, DCK, SMARCC1, MACF1, PTK2, GNAQ, SUGCT, CRY2, CRK, EDNRA, SLC25A46, IKBKE,
CREBZF, ASS1, CD40, DOCK9, CREBBP, TJP1, UTP25, EML3, NOTCH1, RIPOR1, CD320, TMEM259, EYA2, ABHD2, ARID5A, DNAJB1, ATF7IP, ADCY2, NRAS, CDK1, CRIPT, ASRGL1, EAF2, CNOT3, RBMS1,
HFE, CEP135, CSF1, SCARB1, MMP2
